Organism: Homo sapiens
Source: Enrichr library LINCS L1000 Chem Pert
Set type: genes differentially expressed after treatment with a drug or compound
Resource: https://clue.io/

Up-regulated or higher (123):
- HSP90B1 (heat shock protein 90 beta family member 1)
- DNAI2 (dynein axonemal intermediate chain 2)
- DCLK1 (doublecortin like kinase 1)
- EML3 (EMAP like 3)
- CCL25 (C-C motif chemokine ligand 25)
- CDC40 (cell division cycle 40)
- COL1A1 (collagen type I alpha 1 chain)
- CDC45 (cell division cycle 45)
- CENPC (centromere protein C)
- ZNF586 (zinc finger protein 586)
- C5 (complement C5)
- XPNPEP2 (X-prolyl aminopeptidase 2)
- ARHGEF15 (Rho guanine nucleotide exchange factor 15)
- PMM2 (phosphomannomutase 2)
- NREP (neuronal regeneration related protein)
- TRPM3 (transient receptor potential cation channel subfamily M member 3)
- UBE2C (ubiquitin conjugating enzyme E2 C)
- HEBP1 (heme binding protein 1)
- YJU2 (YJU2 splicing factor homolog)
- CCR9 (C-C motif chemokine receptor 9)
- BCL10 (BCL10 immune signaling adaptor)
- CAPG (capping actin protein, gelsolin like)
- B3GALT1 (beta-1,3-galactosyltransferase 1)
- FDFT1 (farnesyl-diphosphate farnesyltransferase 1)
- CYLD (CYLD lysine 63 deubiquitinase)
- ALDOB (aldolase, fructose-bisphosphate B)
- ADH5 (alcohol dehydrogenase 5 (class III), chi polypeptide)
- CENPI (centromere protein I)
- CLN3 (CLN3 lysosomal/endosomal transmembrane protein, battenin)
- EML4 (EMAP like 4)
- ERLIN1 (ER lipid raft associated 1)
- CAPRIN1 (cell cycle associated protein 1)
- DERA (deoxyribose-phosphate aldolase)
- ATP6V1C1 (ATPase H+ transporting V1 subunit C1)
- CARMIL1 (capping protein regulator and myosin 1 linker 1)
- EP300 (EP300 lysine acetyltransferase)
- MPIG6B (megakaryocyte and platelet inhibitory receptor G6b)
- DICER1 (dicer 1, ribonuclease III)
- AMZ2 (archaelysin family metallopeptidase 2)
- ATP11A (ATPase phospholipid transporting 11A)
- CAPZA2 (capping actin protein of muscle Z-line subunit alpha 2)
- CAV2 (caveolin 2)
- C11ORF48
- ESR1 (estrogen receptor 1)
- ARID5B (AT-rich interaction domain 5B)
- HOMER2 (homer scaffold protein 2)
- ABCA5 (ATP binding cassette subfamily A member 5)
- BSPRY (B-box and SPRY domain containing)
- APOE (apolipoprotein E)
- BCR (BCR activator of RhoGEF and GTPase)
- SMC1A (structural maintenance of chromosomes 1A)
- RBM15B (RNA binding motif protein 15B)
- CREB3L1 (cAMP responsive element binding protein 3 like 1)
- VWA7 (von Willebrand factor A domain containing 7)
- ADRA2A (adrenoceptor alpha 2A)
- CLDN7 (claudin 7)
- ARHGAP35 (Rho GTPase activating protein 35)
- LAP3 (leucine aminopeptidase 3)
- ABCA1 (ATP binding cassette subfamily A member 1)
- MELK (maternal embryonic leucine zipper kinase)
- ATG9A (autophagy related 9A)
- KLHL21 (kelch like family member 21)
- ATP2C1 (ATPase secretory pathway Ca2+ transporting 1)
- HNRNPAB (heterogeneous nuclear ribonucleoprotein A/B)
- MYO1F (myosin IF)
- ADCY2 (adenylate cyclase 2)
- CEP97 (centrosomal protein 97)
- ACTG1 (actin gamma 1)
- ERGIC3 (ERGIC and golgi 3)
- PRKAR1B (protein kinase cAMP-dependent type I regulatory subunit beta)
- HNF4G (hepatocyte nuclear factor 4 gamma)
- AMT (aminomethyltransferase)
- SYNGR3 (synaptogyrin 3)
- EDEM3 (ER degradation enhancing alpha-mannosidase like protein 3)
- FBL (fibrillarin rRNA 2'-O-methyltransferase)
- HDC (histidine decarboxylase)
- BAP1 (BRCA1 associated deubiquitinase 1)
- HLTF (helicase like transcription factor)
- REG1CP (regenerating family member 1 gamma, pseudogene)
- RHOV (ras homolog family member V)
- SH3BP5 (SH3 domain binding protein 5)
- CCHCR1 (coiled-coil alpha-helical rod protein 1)
- CHD1L (chromodomain helicase DNA binding protein 1 like)
- ASIC2 (acid sensing ion channel subunit 2)
- RAI14 (retinoic acid induced 14)
- SYK (spleen associated tyrosine kinase)
- POLD4 (DNA polymerase delta 4, accessory subunit)
- ALDH3A1 (aldehyde dehydrogenase 3 family member A1)
- CEP83 (centrosomal protein 83)
- JPT2 (Jupiter microtubule associated homolog 2)
- HLF (HLF transcription factor, PAR bZIP family member)
- CNTN1 (contactin 1)
- CHMP1B (charged multivesicular body protein 1B)
- DGCR11 (DiGeorge syndrome critical region gene 11)
- HEMK1 (HemK methyltransferase 1, mitochondrial release factors N(5)-glutamine)
- GABRB3 (gamma-aminobutyric acid type A receptor subunit beta3)
- CALCRL (calcitonin receptor like receptor)
- CRBN (cereblon)
- VAV3 (vav guanine nucleotide exchange factor 3)
- ELAVL1 (ELAV like RNA binding protein 1)
- LYRM1 (LYR motif containing 1)
- ANKRD12 (ankyrin repeat domain 12)
- CDHR1 (cadherin related family member 1)
- CRY2 (cryptochrome circadian regulator 2)
- E2F2 (E2F transcription factor 2)
- CD81 (CD81 molecule)
- AASS (aminoadipate-semialdehyde synthase)
- FAM149B1 (family with sequence similarity 149 member B1)
- AP1M2 (adaptor related protein complex 1 subunit mu 2)
- TLCD3A (TLC domain containing 3A)
- EIF6 (eukaryotic translation initiation factor 6)
- HSPH1 (heat shock protein family H (Hsp110) member 1)
- RAC2 (Rac family small GTPase 2)
- ARHGAP25 (Rho GTPase activating protein 25)
- FOXC2 (forkhead box C2)
- IGHM (immunoglobulin heavy constant mu)
- AKR1B1 (aldo-keto reductase family 1 member B)
- CRTC3 (CREB regulated transcription coactivator 3)
- CEP76 (centrosomal protein 76)
- PHGDH (phosphoglycerate dehydrogenase)
- PTK2B (protein tyrosine kinase 2 beta)
- CNPY2 (canopy FGF signaling regulator 2)
- LOXL1 (lysyl oxidase like 1)

Down-regulated or lower (46):
ABCE1, ACTB, ANAPC5, APOBEC3A, ATP8B2, AURKA, BTF3P11, CA4, CCKBR, COPB2, CRB1, DPF2, DSN1, DTNB, FAM234B, GFPT1, HDAC6, HTR3A, IDH3A, IFT81, IKZF4, IL16, IRF5, ITIH3, KLF3-AS1,
L1CAM, LOX, LPGAT1, NRIP3, NRSN2, NRTN, NRXN2, NYX, OTUB1, P2RY14, P2RY2, PIGF, PIP4K2A, PLCB3, PLEKHH3, PNLIPRP2, PRMT8, SKIC2, SPAG7, SYNRG, YRDC

Gene list: CPC010 HT29 6H-BRD-A37735495-10.0
